Organism: Mus musculus
Source: Enrichr library HDSigDB Mouse 2021
Set type: gene signatures collected for Huntington's disease research
Resource: https://www.hdinhd.org/

Genes (16):
Arhgap18, Bhlha9, Dhtkd1, Igfbp1, Ints6l, Iqce, Neto1, Nxpe2, Scai, Sertad4, Six4, Slc25a18, Sox15, Srd5a3, Trib2, Tyrp1

Gene list: Genes Down-Regulated Upon Heat Shock In Quadriceps Of Hsf1 KO Mice GSE95602
Study: GSE95602
